# Osimertinib (mesylate)_NCI-H2030

Organism: Homo sapiens
Source: Harmonizome dataset Tahoe Therapeutics Tahoe 100M Perturbation Atlas
Set type: drug perturbation
Association: gene-drug perturbation associations by differential expression of gene following drug perturbation
Measurement: gene expression by RNA-seq

Osimertinib (mesylate) perturbation in NCI-H2030 cell line (Tahoe Therapeutics)

Increased expression (100):
FTH1, ERRFI1, VIM, AKAP12, TXNRD1, BIRC3, HSP90AB1, FGB, IGF2, ITGB1, TPM3, ENO1, TM4SF1, SPTBN1, BNIP3L, LDHA, P4HB, EEF2, CANX, SERPINE2, TPM4, DGKD, HDAC9, PM20D1, OSMR,
PYGL, ANXA2, COXFA4L3, CALR, ANGPTL4, MYH9, FAM107B, S100A6, CXCL8, NQO1, HLA-E, HDGF, STC1, SRRM2, FDPS, CFLAR, HSP90AA1, NAMPT, SLC25A37, HLA-B, CALU, PTMA, NCEH1, IGFBP3, PRPF40A,
HSP90B1, CYP24A1, PDIA6, XRCC5, MKI67, XRCC6, TFPI, CLTC, UBASH3B, NOLC1, FAM168A, EDIL3, GRAMD1B, PGK1, FGA, IL6, LAMB1, SOX4, PDIA3, KIF5B, RBM8A, SYNE2, EIF1, ATP5F1A, KTN1,
MCL1, HSPA8, SVIL, CLU, CYP1B1, HM13, NTN4, APP, TAF15, MYO19, NPM1, LOC102724023, PLS3, GJA1, MBNL1, B2M, RPS7, DYNC1H1, PPP3CA, MYL12A, ARL5B, ELL2, FGD6, SET, DNAJC5

Decreased expression (100):
TMSB10 FTL PDE4D PARD3 ROBO2 RPLP1 GAPDH RPL23 ZFAND3 THSD4 RPL19 NFAT5 RPS19 FNDC3B RPS21 TRIO DST PTPRM CNOT1 RBM39 PUM2 UBR5 MAML3 RPS5 IMMP2L
RPL36 PFN1 USP34 VPS13B ATP5F1E GLS2 RAB7A LPP RPL8 RBM25 HSPA5 CDKAL1 PTK2 WAC RPS29 DOCK4 GBE1 HNRNPH1 RASAL2 ZNF207 RPS23 HNRNPA2B1 SMOC1 ACTG1 ZNF292
RPL7 RAD51B ANKRD11 HMGB1 RPL32 NOP58 RPL18 GNAS RPS20 CMIP USP3 NPR2 ABL2 CTBP2 RPS16 RPL17-C18orf32 ARHGAP26 ARID1B SFPQ RPL28 PRR16 MAPK8 MAP4K5 NRG1 ARIH1
STRN3 ASAP1 SMURF2 SIK3 EXOC6B ZEB1 RPL34 SPRED2 NHSL1 MED13 QKI QTMAN FOXO3 RPS8 FAM168B PHIP RPL35A SIPA1L1 RPL12 NEK7 SLC38A1 TLK1 KLF6 FMNL2 HMGA1
